Organism: Homo sapiens
Source: Enrichr library Old CMAP
Set type: genes differentially expressed after treatment with a drug or compound
Resource: http://www.broadinstitute.org/cmap/

Up-regulated or higher (100):
ABCD4 ADD2 AEN APC ASAP3 ATF6B BAHCC1 BCL2L14 BCL7C BMAL1 BPHL BRAF C2CD2L CCSER2 CD83 CELA3A CLEC1A CLUHP3 CPD DELE1 DENND1C DIDO1 EPHB1 ETV7 FAM162A
FAM184A FBXO41 FGA FGFBP1 GAB2 GFRA3 GM2A GMIP GPR107 GPRC5D GRIA4 HCG2P7 HPS1 HTR4 IL1B KLHL35 KMT2D L3MBTL1 LARP6 LMTK1 LOC100286895 LOC100287076 MACROH2A2 MAN2A2 MAP4K3
MCAM MSL2 MSRB2 NAAA NOC4L NR2F2 NRG1 OCA2 OPRM1 PCBP2 PLCD1 PLEKHG3 PPIL2 PRB1 PROZ PTGDS RAB2A RANBP1 RECK RHOH S100PBP SBNO1 SCD5 SEC23IP SEMA3F
SFI1 SFTPB SFTPC SHFL SLC1A4 SLC29A3 SLC6A4 SNX10 SNX11 SNX6 SOD3 SSH3 SVIL SYT2 TAAR2 TCEA2 TES TFAP4 THNSL2 TINF2 UBE2I VWA1 WAS WDTC1 ZNF589

Down-regulated or lower (100):
- TTF2 (transcription termination factor 2)
- STIMATE (STIM activating enhancer)
- CTRC (chymotrypsin C)
- TNS2 (tensin 2)
- LZTS3 (leucine zipper tumor suppressor family member 3)
- NCKAP1L (NCK associated protein 1 like)
- RNF39 (ring finger protein 39)
- CCDC70 (coiled-coil domain containing 70)
- SH2D4A (SH2 domain containing 4A)
- TSPAN1 (tetraspanin 1)
- KREMEN2 (kringle containing transmembrane protein 2)
- WNT3 (Wnt family member 3)
- GNAI2 (G protein subunit alpha i2)
- PDZK1IP1 (PDZK1 interacting protein 1)
- A4GNT (alpha-1,4-N-acetylglucosaminyltransferase)
- SPAG4 (sperm associated antigen 4)
- WDR19 (WD repeat domain 19)
- KCNC4 (potassium voltage-gated channel subfamily C member 4)
- ATXN8OS (ATXN8 opposite strand lncRNA)
- LCN2 (lipocalin 2)
- TRAPPC14 (trafficking protein particle complex subunit 14)
- IRF7 (interferon regulatory factor 7)
- ZFHX3 (zinc finger homeobox 3)
- GLT8D2 (glycosyltransferase 8 domain containing 2)
- RORC (RAR related orphan receptor C)
- RAPGEFL1 (Rap guanine nucleotide exchange factor like 1)
- BRME1 (break repair meiotic recombinase recruitment factor 1)
- PHKG1 (phosphorylase kinase catalytic subunit gamma 1)
- SND1-IT1 (SND1 intronic transcript 1)
- DIO3 (iodothyronine deiodinase 3)
- ADARB2 (adenosine deaminase RNA specific B2 (inactive))
- DRC11 (dynein regulatory complex subunit 11)
- WDR7 (WD repeat domain 7)
- TM6SF2 (transmembrane 6 superfamily member 2)
- EPX (eosinophil peroxidase)
- PTH1R (parathyroid hormone 1 receptor)
- CYP24A1 (cytochrome P450 family 24 subfamily A member 1)
- POGLUT1 (protein O-glucosyltransferase 1)
- TBXT (T-box transcription factor T)
- ABCA11P (ATP binding cassette subfamily A member 11, pseudogene)
- CLCN2 (chloride voltage-gated channel 2)
- DCLRE1A (DNA cross-link repair 1A)
- RASL10A (RAS like family 10 member A)
- POMT1 (protein O-mannosyltransferase 1)
- TJP2 (tight junction protein 2)
- EPM2AIP1 (EPM2A interacting protein 1)
- FABP5 (fatty acid binding protein 5)
- IFIT2 (interferon induced protein with tetratricopeptide repeats 2)
- MAS1 (MAS1 proto-oncogene, G protein-coupled receptor)
- CD38 (CD38 molecule)
- CD53 (CD53 molecule)
- FXYD6 (FXYD domain containing ion transport regulator 6)
- LIAS (lipoic acid synthetase)
- AQP8 (aquaporin 8)
- ADM2 (adrenomedullin 2)
- SRD5A2 (steroid 5 alpha-reductase 2)
- PLXNB3 (plexin B3)
- PLVAP (plasmalemma vesicle associated protein)
- APOBEC2 (apolipoprotein B mRNA editing enzyme catalytic subunit 2)
- SLC13A4 (solute carrier family 13 member 4)
- HOXA4 (homeobox A4)
- ARMCX2 (armadillo repeat containing X-linked 2)
- SLC25A28 (solute carrier family 25 member 28)
- TNFSF13 (TNF superfamily member 13)
- PHOX2A (paired like homeobox 2A)
- PHEX (phosphate regulating endopeptidase X-linked)
- ALX1 (ALX homeobox 1)
- GNA12 (G protein subunit alpha 12)
- PLEK2 (pleckstrin 2)
- SLC8B1 (solute carrier family 8 member B1)
- ORC6 (origin recognition complex subunit 6)
- CCDC71 (coiled-coil domain containing 71)
- ALOX12P2 (arachidonate 12-lipoxygenase pseudogene 2)
- RIPPLY3 (ripply transcriptional repressor 3)
- GJB1 (gap junction protein beta 1)
- ZKSCAN4 (zinc finger with KRAB and SCAN domains 4)
- NPY6RP (neuropeptide Y receptor Y6, pseudogene)
- CEP131 (centrosomal protein 131)
- DYSF (dysferlin)
- DOK3 (docking protein 3)
- TSHZ2 (teashirt zinc finger homeobox 2)
- LOC390998
- OAS3 (2'-5'-oligoadenylate synthetase 3)
- CDK3 (cyclin dependent kinase 3)
- NNAT (neuronatin)
- CNGA1 (cyclic nucleotide gated channel subunit alpha 1)
- ARNT2 (aryl hydrocarbon receptor nuclear translocator 2)
- ALPK1 (alpha kinase 1)
- SCNN1D (sodium channel epithelial 1 subunit delta)
- NELL2 (neural EGFL like 2)
- PRKG2 (protein kinase cGMP-dependent 2)
- BTN2A3P (butyrophilin subfamily 2 member A3, pseudogene)
- NMRK2 (nicotinamide riboside kinase 2)
- TNNT3 (troponin T3, fast skeletal type)
- PICK1 (protein interacting with PRKCA 1)
- CBLL1 (Cbl proto-oncogene like 1)
- HHLA1 (HHLA1 neighbor of OC90)
- LOC100293440
- MBTPS2 (membrane bound transcription factor peptidase, site 2)
- GRID2 (glutamate ionotropic receptor delta type subunit 2)

Set: metformin-4
